Organism: Homo sapiens
Source: Harmonizome dataset LINCS L1000 CMAP CRISPR Knockout Consensus Signatures
Set type: gene perturbation
Association: gene-gene associations by differential expression of gene A following perturbation of gene B
Measurement: gene expression by L1000 assay

Increased expression (249):
MAP7, LSM5, PLAAT3, CLIC5, HSPA1A, IPO13, SCGB1D2, NT5E, COMP, SCGB2A1, FIS1, CCN2, INHBA, MYO6, MYB, S100A11, ESR1, PERP, MALL, TPSAB1, SFRP4, LAMP5, KRT14, AEBP1, DSP,
SPINT2, CTSV, NVL, EPCAM, AMH, TXN, CXCL8, LGALS4, RFTN1, DOCK9, AMIGO2, MUC5B, GAS6, MBL2, ELANE, CLDN3, ARHGAP29, GPRC5A, FGFR1, GOLGA8H, DDAH1, SLC39A8, HOXC10, CA12, CDH1,
NINJ2, EIF1AY, GALC, SCGB2A2, BBOX1, HOXC6, AMDHD2, MNAT1, TM4SF1, AGR2, LGR4, PTGDS, KLK6, SLC75A1, CRIP1, CTSD, BHLHE41, GALNT3, SFN, ADGRF5, PTK2B, COL16A1, TPPP3, TFF1, CD55,
PRG2, APOD, ZDHHC11, MICAL2, PIEZO1, TOB1, KRT16, IRX5, CCNA2, IGLL1, COPG1, CTSZ, SPAG1, TFF3, PLPP2, TACC2, ITGBL1, RAPGEF5, CYBA, SLIRP, DPEP1, TXLNA, GDPD5, SEMA5A, JUP,
ACAT1, KIF5B, E2F2, CALML3, KLK5, CSTB, PAPSS2, CRYAB, ADIRF, HTRA1, AZU1, GPX4, CAPN3, LRRC15, CLTB, PRTN3, ELN, TIMM17B, GDF15, LTBP2, AREG, KLF6, DEGS1, RPS27L, GAB2,
SLC18A1, KLK10, AVL9, HIP1R, KLK7, SLC4A4, ACTN4, PKP4, SLC12A2, ITM2C, RRAGC, TACSTD2, DNAJB2, SKIC2, PKP2, CHI3L1, TMPRSS4, DSG1, PODXL, CD81, ATP5MF, HMGN3, UCP2, MARCKSL1, COBL,
COL10A1, ACAA2, NIT2, KDM5D, PYCARD, CLEC11A, PABPC4, PBLD, CST6, PPP1R14B, ACAN, AKAP9, SNF8, LAMP1, TNK2, PHF10, PECR, DDX3Y, SRGN, CPM, SWAP70, ECM1, RCAN1, COX17, CCND3,
PDGFRA, TRAPPC6A, TSPAN8, THBS1, MSLN, SQSTM1, FTH1, ELF3, EHF, DYNLL1, BPHL, CTBP2, VAMP8, PEBP1, FOLR1, BGN, SMAD7, RTN3, GGCT, MICAL1, ATP5IF1, HTATIP2, TIMP3, GATA6, XPNPEP1,
GARS1, PCK1, CENPU, KRT7, CLEC3B, MSN, PLXND1, TTC39A, ISLR, NAV3, TM7SF3, DPEP3, RCAN3, MISP, PTP4A2, LIMCH1, TRIM28, MSRB2, HSPA2, TBCD, PAEP, NADSYN1, GADD45A, AK1, HMGB3,
ALDH3B1, CST1, PDZK1, KRT6B, ARFGAP3, DHCR24, SMURF2, INPP4B, SMS, LRFN4, DSC1, CHP1, GRK2, P2RX5, HMOX1, BCAS1, PPDPF, TECR, ACSL5, CYP2B6, MYO1B, TPD52L1, PLEC, H2BC12

Decreased expression (249):
SELENOP, XIC, NIBAN1, CLU, RNF167, GPC3, TNC, PRDX2, TFPI, FKBP1B, EIF5A, BEX1, LAMA4, DNAJA3, SLC35G2, PLCB1, IFI16, SPARC, CAMK2N1, FABP7, SLC2A10, IFI44L, PLTP, CPVL, CX3CR1,
SPARCL1, PEG3, DLK1, COL4A5, CNR1, DPYD, CSRP3, HEY1, NTS, CAV1, CADM1, IGF2BP3, CST3, F3, NID1, SDC2, ROBO1, IFI44, PKIA, SLC6A8, SERPINA1, DMD, NRN1, CHRDL1, MYBPC1,
EPAS1, CD36, FHL1, PCSK1, GJA1, FGL2, PRMT1, ST6GAL1, MMD, HS2ST1, LPAR6, MEIS1, TPBG, SELL, ITGB3, DHRS2, BCL6, STOM, TNFSF10, SLC16A1, RTN2, SRC, CCNB1, NDFIP1, S100A9,
CCNB1IP1, GBP2, AKR1C2, CD302, KRT13, VWF, HILPDA, CADPS2, COL1A2, NAB1, ALDH1A2, GNG4, DIO2, BCAT1, ASPH, TLE4, RAD23B, IL2RB, SSBP2, MEIS2, IGFBP5, NCKAP1L, CHI3L2, APOB, PRF1,
H1-0, SLC4A1, TUBB2A, LDB2, SMARCA1, GPM6B, SV2A, HCP5, CXCL13, BCHE, ALDH1A3, WLS, GRB7, GBP1, NLGN4X, JAKMIP2, PIN1, PDE4A, PRKD3, CHST7, FGR, COL4A6, MAFB, AK4, ANGPT1,
NR2F1, FABP6, SYT11, HHEX, A2M, FCN1, IDO1, TNFAIP2, DHRS9, HOXB2, CXCR4, CHGB, PLOD2, ACP6, ADA, MCTP1, MS4A1, CD14, ITPR1, PACSIN2, ZNF266, IL1RN, IGSF3, DPYSL3, CCNF,
TMSB15A, CCK, SNCA, CD52, SLC22A4, CDH3, ENTPD1, FERMT2, DLX2, TAL1, CCDC47, SPTSSA, ANXA6, LRRC17, LAMP3, CHKB, PAFAH1B1, AQP1, ATP1A1, C7, AFP, CAV2, PDP1, CD59, ARG2,
MEN1, SERHL2, CPD, ACP2, CCR7, BMP4, ENPP2, GAP43, UQCRC2, SREBF1, NES, IRAK3, EDNRB, MS4A6A, MARCKS, ARHGAP6, OLFM1, INSM1, FOXN3, SERPINB9, HNMT, AGT, CD8A, EIF3D, ACTG2,
CRELD2, SEPTIN6, ETFB, BACH1, MDH1, MRTFB, VSNL1, GZMA, F13A1, DENND2B, NCAM1, GANAB, CD83, SALL2, IL13RA2, PDE8B, BAALC, CD86, ERP44, CPE, ALDH3B2, CFI, KIF5C, ST13, AHSG,
OAS1, ALAS2, DUOX2, LCP1, ARRB2, SRSF1, KCNK3, CLEC7A, ECHDC2, IL33, AMPH, AKR1B10, PFN2, FBXO11, PADI3, PEA15, PBX1, CARMIL1, LTF, H2AC25, MDFIC, MAGEA3, SOX11, NELL2

Gene set: ADO
2-aminoethanethiol (cysteamine) dioxygenase. Human thiol dioxygenases include cysteine dioxygenase (CDO; MIM 603943) and cysteamine (2-aminoethanethiol) dioxygenase (ADO; EC 1.13.11.19). CDO adds 2 oxygen atoms to free cysteine, whereas ADO adds 2 oxygen atoms to free cysteamine to form hypotaurine (Dominy et al., 2007 [PubMed 17581819]).[supplied by OMIM, Mar 2008] (NCBI Entrez Gene Database, 84890)
Link: https://ncbi.nlm.nih.gov/gene/84890
